BRD-K47983010_BX-795_RMUGS_6.0_h_10.0_um
Homo sapiens, Harmonizome dataset LINCS L1000 CMAP Signatures of Differentially Expressed Genes for Small Molecules

Set type: small molecule perturbation
Association: gene-small molecule associations by differential expression of gene following small molecule perturbation
Measurement: gene expression by L1000 assay

Increased expression (47):
NIBAN1, CNN3, CTSB, CXCL10, BTG3, TNFAIP2, CRIP1, TFPI, KLF6, CHI3L1, APLP2, NFKBIA, CXCL8, TXNIP, PSPH, RPS4Y1, EIF1AY, TNFAIP3, TRD, EMP3, TNFAIP6, CD59, CFLAR, SLC2A6, SERPINA3,
GPX7, DUSP1, SNAP25, 1060P11.3, DDX3Y, TIMM22, SFTPA2, RGS2, FTH1, DUSP6, SOD2, DCUN1D4, TRDV3, CPM, LITAF, MELK, HMGCS1, GLUL, CCL2, CST3, RELB, DDIT4

Decreased expression (55):
- TOX3 (TOX high mobility group box family member 3)
- KRT13 (keratin 13)
- BLNK (B cell linker)
- PTGS1 (prostaglandin-endoperoxide synthase 1)
- SCNN1A (sodium channel epithelial 1 subunit alpha)
- NACC2 (NACC family member 2)
- CLC (Charcot-Leyden crystal galectin)
- PLK1 (polo like kinase 1)
- RXYLT1 (ribitol xylosyltransferase 1)
- UCP2 (uncoupling protein 2)
- IGHM (immunoglobulin heavy constant mu)
- MNDA (myeloid cell nuclear differentiation antigen)
- ACTG2 (actin gamma 2, smooth muscle)
- CHD9 (chromodomain helicase DNA binding protein 9)
- TLR4 (toll like receptor 4)
- GPRC5A (G protein-coupled receptor class C group 5 member A)
- ZNF423 (zinc finger protein 423)
- CDH6 (cadherin 6)
- EEF1A2 (eukaryotic translation elongation factor 1 alpha 2)
- C7 (complement C7)
- DLK1 (delta like non-canonical Notch ligand 1)
- DACH1 (dachshund family transcription factor 1)
- FZD10 (frizzled class receptor 10)
- FABP4 (fatty acid binding protein 4)
- SEMA3C (semaphorin 3C)
- CYP3A5 (cytochrome P450 family 3 subfamily A member 5)
- STXBP2 (syntaxin binding protein 2)
- MPO (myeloperoxidase)
- IGHD (immunoglobulin heavy constant delta)
- LCN2 (lipocalin 2)
- PLN (phospholamban)
- IGKC (immunoglobulin kappa constant)
- HSPA1A (heat shock protein family A (Hsp70) member 1A)
- PROM1 (prominin 1)
- LOC100505650
- RIPK4 (receptor interacting serine/threonine kinase 4)
- ARHGDIB (Rho GDP dissociation inhibitor beta)
- RGS5 (regulator of G protein signaling 5)
- PRG2 (proteoglycan 2, pro eosinophil major basic protein)
- TSPAN12 (tetraspanin 12)
- PXDN (peroxidasin)
- ID4 (inhibitor of DNA binding 4)
- DES (desmin)
- GYG1 (glycogenin 1)
- JCHAIN (joining chain of multimeric IgA and IgM)
- IGKV1-5 (immunoglobulin kappa variable 1-5)
- PBX1 (PBX homeobox 1)
- CALR (calreticulin)
- CD24 (CD24 molecule)
- SLC27A3 (solute carrier family 27 member 3)
- SORL1 (sortilin related receptor 1)
- RNASE3 (ribonuclease A family member 3)
- MS4A3 (membrane spanning 4-domains A3)
- ALOX5 (arachidonate 5-lipoxygenase)
- ERG (ETS transcription factor ERG)
